Finasteride-800 mg/kg in Corn Oil-Rat-Kidney-3d
Rattus norvegicus, Enrichr library DrugMatrix

Set type: genes differentially expressed in rat or human cells and tissues after a compound
Resource: https://ntp.niehs.nih.gov/drugmatrix/

Up-regulated or higher (298):
Aadat, Abcb10, Acaa1b, Acaa2, Acadl, Acadm, Acp2, Acsf3, Acss2, Adi1, Adss2, Auh, Agxt2, Ahcy, Ak3, Akr1b1, Akr7a3, Alb, Aldh3a2, Aldh6a1, Anapc5, Ankrd13c, Anp32e, Anpep, Anxa1,
Ap2m1, Apoc1, Apoo, Aqp4, Arf4, Arhgap27, Arl2bp, Arl8b, Atp1b1, Atp1b3, Atp2b1, Atp5f1a, Atp5f1c, Atp6ap2, Atp6v0b, Atp6v1a, Atp6v1c2, Atp6v1h, Bcas2, Bckdhb, Bkgd, Bpnt1, Bri3, Btf3, C1qbp,
Calb1, Calm2, Canx, Ccn2, Ccng1, Ccni, Cdc50a, Cdh1, Cdo1, Chd1l, Chmp5, Cib1, Cisd1, Clcnka, Cldn3, Cln6, Cnn3, Cnot2, Cnot8, Coa5, Cops4, Cr1l, Creg1, Cryab, Cul3,
Cyb5a, Cyp4a8, Dab2ip, Ddx50, Decr1, Dnaja2, Dnajc9, Dnpep, Dpp4, Dpp7, Dync1i2, Dync1li2, Echs1, Egf, Ei24, Eif2s1, Eif5, Emc3, Epcam, Eps8, Ermp1, Etf1, Ethe1, Etnk1, Ezr,
Fabp1, Fam107b, Fam120a, Fam91a1, Farsb, Fbl, Fbxo9, Fhl1, Fkbp5, Fmo3, Fundc1, Fxyd2, G3bp2, Gamt, Gbe1, Gclc, Glul, Glyatl2, Gnb1, Gnptg, Gsta2, Gstm1, Gsta3, Gstp1, Gstt3, Guk1,
Hdac6, Herpud1, HIAT1, Hibadh, Higd2a, Hmgn1, Hnmt, Hnrnpa1, Hnrnpk, Hoga1, Hp, Hpgd, Hprt1, Hspa4, Hspa8, Il33, Immt, Ip6k1, Itm2c, Klf9, Pnp, Lage3, Lamp2, Laptm4b, Ldhal1,
Lhpp, Lig1, LOC690109, Lrp2, Lrpap1, Lyplal1, Macroh2a1, Mal2, Mapk6, Mccc1, Mdh2, Mettl3, Mfn2, Minpp1, Mrfap1, Mrpl28, Mrpl46, Mrps33, Mrps7, Mtus1, Nap1l4, Naxd, Ncbp1, Nit1, Nnt,
Npm1, Nudt21, Nudt4, Odc1, Ovca2, Pbld1, Pcca, Pck1, Pdia3, Pecr, Pfdn5, Pgk1, Phb2, Pkig, Plekhb2, Plod2, Pnpla2, Pole4, Ppfia4, Ppp1cb, Ppp1r1a, Ppp2cb, Prlr, Prps1, Psat1,
Psma1, Psma4, Psmd12, Psmd4, Puf60, Purb, Pxmp2, Pyroxd2, Rab11b, Rab29, Rab2b, Rab6a, Raly, Rapgef5, Rbbp6, Rbbp7, Rbm39, Retsat, Rfwd3, Rin2, Rnf10, Rnf19a, Rnps1, Rps11, Rps20,
Rps8, Rpsa, Rsrc2, Rtl8a, S100a1, S100a16, Sccpdh, Scp2, Sdcbp, Sdhb, Sdhd, Secisbp2l, Septin4, Serbp1, Serpina3c, Slc25a10, Slc35e3, Slc7a12, Slco1a1, Snn, Snw1, Snx5, Sostdc1, Sox18, Spp1,
Spsb1, Stard7, Stat3, Stmn1, Sugp2, Sult1e1, Dst, Swi5, Sypl1, Tceal9, Tcp1, Terf2ip, Tm9sf1, Tmem183a, Tmem252, Tmem256, Tmlhe, Tnfrsf12a, Tpm4, Trim2, Trir, Tsc22d3, Tsen34, Tspan3, Tspan8,
Ttc1, Tubb4b, Txn1, Txndc12, Uba2, Ube2b, Ube2z, Ubl3, Ubqln1, Umod, Upb1, Use1, Wbp2, Wdfy1, Wdr1, Wdr12, Wdr13, Wls, Xylb, Zfand6, Zfc3h1, Zfx

Down-regulated or lower (302):
Acly, Acox1, Acsm2, Acta2, Acy1, Adamts1, Adora3, Aifm1, Akr1a1, Apcs, Apoe, Araf, Arl1, Aspa, Atf3, Atp5mc1, Atp5mc3, Atp5mf, Atp5po, Atp6v0e2, Atp6v1c1, Baat, Banf1, Bdh2, Bmal1,
Bola3, Btbd10, Btg2, C13h1orf115, Calml4, Cbx6, Ccl2, Ccl6, Cd63, Cd74, Cdc42, Cebpd, Ces1c, Ces1e, Cfl1, Chchd3, Chd4, Ciapin1, Cisd3, Clcn1, Clpx, Cltrn, Cmbl, Cndp1, Commd9,
Comt, Coprs, Cotl1, Cox10, Cox7a2l, Cox7b, Crtap, Cryz, Cx3cl1, Cxcl12, Cxxc5, Dao, Dars1, Dctpp1, Dcxr, Defb1, Dennd5a, Depp1, Dgkg, Dio1, Dnaaf9, Dnajc15, Dram2, Dusp5, Dusp7,
Eci3, Ehd1, Ephx2, Erp29, Esd, F3, Fads1, Fahd1, Fbp1, Fhl2, Flna, Fmc1, Fn3k, Folr1, Fos, Fth1, Fuom, Furin, G0s2, Gabarap, Gal, Galnt11, Gatm, Gclm, Gem,
Ggh, Glb1, Glmp, Glod5, Golga7, Gprc5c, Grhpr, Grn, Gsap, Hacl1, Hadh, Hand1, Hao2, Hexa, Hmga2, Hmgb1, Hsd11b2, Hspe1, Htra1, Ibsp, Id2, Id3, Ier2, Igfbp3, Igfbp5,
Igsf11, Inhbe, Inmt, Irf2bpl, Jagn1, Jun, Junb, Kcna2, Khk, Kiaa1191, Klf4, Kmo, Krt7, Lad1, Lamtor1, Ldha, Ldhb, Lmcd1, LOC100910973, LOC103690178, LOC302085, LOC682398, Lsm10, Ltap1, Lyz2,
Maf, Maf1, Mag, Mapt, Marcks, Mcrip2, Mgll, Mgp, Mgst1, Micos10, Mpc1, Mpdu1, Mpst, Mrpl15, Mrpl53, Mrps25, Mrto4, Msrb1, Mtx2, Myh9, Nat8f3, Ndel1, Ndrg1, Ndufa3, Ndufb11,
Ndufb5, Ndufb7, Ndufb8, Nedd4, Nedd8, Nipsnap1, Nit2, Nlgn2, Nlrp6, Nme2, Nme3, Nptxr, Nrep, Nsa2, Osgin1, Pabir1, Pacsin2, Pah, Papss1, Pdcd7, Pdzk1ip1, Perp, Pfdn1, Pgam1, Pi4ka,
Pitpnb, Plac8, Plbd2, Pmpca, Pnrc1, Popdc2, Prdx1, Prkra, Prodh2, Prss8, Psmb3, Psmd2, Psph, Ptcd3, Ptgds, Pts, Pxmp4, Rab5if, Rac1, Rbp1, Reck, Rexo2, Rfx7, RGD1561181, RGD1564906,
Rgs2, Rhoc, Rnh1, Rpl12, Rpl23, Rpl39, Rpl6, Rps15, Rps17, Rps19, RT1-Da, Samm50, Sar1b, Sars1, Sat2, Sc5d, Scoc, Sert1, Sft2d1, Sgta, Shmt2, Slc16a1, Slc17a5, Slc19a1, Slc22a1,
Slc22a18, Slc22a5, Slc25a25, Slc25a30, Slc37a4, Slc3a1, Slc3a2, Slc4a4, Slc7a7, Slc7a9, Slpi, Smad5, Snx6, Sod1, Sparc, Spp2, Sptbn1, Src, Srsf5, Stard10, Stmp1, Sumo3, Tacr1, Tardbp, Tbca,
Tfam, Tff3, Tfrc, Tgoln2, Thnsl2, Tln1, Tmed2, Tmem14c, Tmem176a, Tmem51, Tns1, Tpcn1, Tpp1, Tpt1, Trim35, Tst, Tyrobp, Uap1l1, Ube2j2, UGT1A6, Uqcrc2, Vdac2, Vps29, Washc5, Zfp36,
Zfp36l1, Zfp36l2
